Gene list: BRD-A70155556_NP-001236_HA1E_24.0_h_40.0_um
Species: Homo sapiens
Database: Harmonizome dataset LINCS L1000 CMAP Signatures of Differentially Expressed Genes for Small Molecules
Set type: small molecule perturbation
Association: gene-small molecule associations by differential expression of gene following small molecule perturbation
Measurement: gene expression by L1000 assay

Increased expression (110):
- 1060P11.3
- A2M (alpha-2-macroglobulin)
- ADCY1 (adenylate cyclase 1)
- ADGRG1 (adhesion G protein-coupled receptor G1)
- ADH1B (alcohol dehydrogenase 1B (class I), beta polypeptide)
- ALOX5 (arachidonate 5-lipoxygenase)
- ANXA4 (annexin A4)
- AQP1 (aquaporin 1 (Colton blood group))
- ARL4C (ARF like GTPase 4C)
- ARMCX1 (armadillo repeat containing X-linked 1)
- ASPN (asporin)
- C14orf132 (chromosome 14 open reading frame 132)
- CAMK2N1 (calcium/calmodulin dependent protein kinase II inhibitor 1)
- CAPG (capping actin protein, gelsolin like)
- CCL5 (C-C motif chemokine ligand 5)
- CDC25B (cell division cycle 25B)
- CDK14 (cyclin dependent kinase 14)
- CDKN1A (cyclin dependent kinase inhibitor 1A)
- CES2 (carboxylesterase 2)
- CFD (complement factor D)
- CHST1 (carbohydrate sulfotransferase 1)
- CLCA2 (chloride channel accessory 2)
- CRABP2 (cellular retinoic acid binding protein 2)
- CYP3A5 (cytochrome P450 family 3 subfamily A member 5)
- CYRIA (CYFIP related Rac1 interactor A)
- DDB2 (damage specific DNA binding protein 2)
- DNM1 (dynamin 1)
- DPP4 (dipeptidyl peptidase 4)
- EPAS1 (endothelial PAS domain protein 1)
- EPHX1 (epoxide hydrolase 1)
- EZR (ezrin)
- FABP4 (fatty acid binding protein 4)
- FHL1 (four and a half LIM domains 1)
- FOXO4 (forkhead box O4)
- FXYD6 (FXYD domain containing ion transport regulator 6)
- G6PD (glucose-6-phosphate dehydrogenase)
- GANAB (glucosidase II alpha subunit)
- GAREM1 (GRB2 associated regulator of MAPK1 subtype 1)
- GLUL (glutamate-ammonia ligase)
- GUSB (glucuronidase beta)
- HBP1 (HMG-box transcription factor 1)
- ISCU (iron-sulfur cluster assembly enzyme)
- ITGA3 (integrin subunit alpha 3)
- ITM2B (integral membrane protein 2B)
- KLF11 (KLF transcription factor 11)
- LMO3 (LIM domain only 3)
- MAGEA3 (MAGE family member A3)
- MAN1C1 (mannosidase alpha class 1C member 1)
- MARF1 (meiosis regulator and mRNA stability factor 1)
- MKNK2 (MAPK interacting serine/threonine kinase 2)
- MMP13 (matrix metallopeptidase 13)
- MMP2 (matrix metallopeptidase 2)
- MTMR11 (myotubularin related protein 11)
- MTSS1 (MTSS I-BAR domain containing 1)
- MUC5B (mucin 5B, oligomeric mucus/gel-forming)
- NEB (nebulin)
- NEFL (neurofilament light chain)
- NPEPL1 (aminopeptidase like 1)
- NPIPB3 (nuclear pore complex interacting protein family member B3)
- NR1H2 (nuclear receptor subfamily 1 group H member 2)
- NRP1 (neuropilin 1)
- NT5E (5'-nucleotidase ecto)
- NUCB1 (nucleobindin 1)
- OLFML2A (olfactomedin like 2A)
- ORAI3 (ORAI calcium release-activated calcium modulator 3)
- PAX8 (paired box 8)
- PBX1 (PBX homeobox 1)
- PBXIP1 (PBX homeobox interacting protein 1)
- PDE4C (phosphodiesterase 4C)
- PDE4DIP (phosphodiesterase 4D interacting protein)
- PLAAT4 (phospholipase A and acyltransferase 4)
- PLD3 (phospholipase D family member 3)
- PLVAP (plasmalemma vesicle associated protein)
- PLXNB2 (plexin B2)
- PPL (periplakin)
- PRKCSH (PRKCSH beta subunit of glucosidase II)
- PTPRK (protein tyrosine phosphatase receptor type K)
- PYCARD (PYD and CARD domain containing)
- RAPGEF5 (Rap guanine nucleotide exchange factor 5)
- RCBTB2 (RCC1 and BTB domain containing protein 2)
- RGCC (regulator of cell cycle)
- RGS5 (regulator of G protein signaling 5)
- RNF19B (ring finger protein 19B)
- SCGB1D2 (secretoglobin family 1D member 2)
- SCGB2A2 (secretoglobin family 2A member 2)
- SDC1 (syndecan 1)
- SEC14L1 (SEC14 like lipid binding 1)
- SERINC1 (serine incorporator 1)
- SERPINA1 (serpin family A member 1)
- SH3BGRL (SH3 domain binding glutamate rich protein like)
- SLC25A16 (solute carrier family 25 member 16)
- SLC2A10 (solute carrier family 2 member 10)
- SOBP (sine oculis binding protein homolog)
- STX1A (syntaxin 1A)
- SULF1 (sulfatase 1)
- SYNE3 (spectrin repeat containing nuclear envelope family member 3)
- SYT1 (synaptotagmin 1)
- TGFB1 (transforming growth factor beta 1)
- TGOLN2 (trans-golgi network protein 2)
- THEMIS2 (thymocyte selection associated family member 2)
- TNFSF10 (TNF superfamily member 10)
- TPP1 (tripeptidyl peptidase 1)
- TRIB3 (tribbles pseudokinase 3)
- TRIM13 (tripartite motif containing 13)
- TSC22D3 (TSC22 domain family member 3)
- TXNIP (thioredoxin interacting protein)
- VAMP1 (vesicle associated membrane protein 1)
- VCAN (versican)
- VEGFA (vascular endothelial growth factor A)
- YIPF3 (Yip1 domain family member 3)

Decreased expression (154):
ATP1B3, CXCL14, F2RL1, PTGDS, SPAG4, TPM1, NME1, CCL2, EFEMP1, TIMP3, CFAP20, TPM4, SLIRP, HSPD1, CHORDC1, MOK, RBP1, NCBP2, THBS1, UAP1, CD59, SERPINE1, SRM, BAG2, ANXA3,
TRA2B, SLC19A2, NEDD4L, FABP5, CCND1, NEDD9, PRSS23, G3BP1, RCAN1, BAMBI, MYC, KPNA2, MYL9, IGFBP3, NUP98, TUFT1, UBE2N, UCK2, EIF2S1, ALDH1A3, LMCD1, NAA15, PAICS, PTX3, BNIP3,
IFI27, PGK1, P4HA1, HIGD1A, MAP2K3, IL6ST, DLC1, PPP2R3C, CDC123, ACTN1, HPRT1, CTPS1, TSPAN8, PSMA6, GADD45B, KRT10, TIMM8B, EIF4A3, MRPL42, CALD1, CKS2, RUVBL1, IFRD2, CEMIP2, RPS5,
MRPS7, RPL26L1, TDG, CALB1, ATP5MC1, CLTB, FOLR1, NOP16, PLS3, UBE2E1, ATP6V0E1, NPM1, WDR12, CFLAR, KLF10, LAGE3, USP14, BAZ1A, FAM216A, RAE1, HACD1, CELF2, LRRC59, AMD1, BDNF,
DDX21, DIMT1, MID1, CYCS, POLR2H, RBM12, CYB5A, FABP7, HSPB8, KLK7, NOLC1, FERMT2, LAPTM4B, SLC25A4, GLIPR1, SNRPD1, YRDC, NFKBIA, CSRP2, IGF1R, HAS2, IDH3A, COX11, DLX2, LOX,
EGF, ADM, PSMD10, TM4SF1, SFPQ, AURKA, RCN1, JPT1, TFRC, RRS1, UGCG, PHB1, ITGAE, STK17A, ABCE1, FAM171A1, GTPBP4, CDH2, GTF2A2, FASTKD1, EMG1, GALNT1, TXNDC9, SRSF7, JMJD6,
AK4, CXCL8, ISG15, CCT2
